# GSE187005_5_v_2_atf4_mouse

Organism: Mus musculus (genes given as human orthologs)
Source: Harmonizome dataset RummaGEO Gene Perturbation Signatures
Set type: gene perturbation
Association: gene-gene perturbation associations by differential expression of genes across RNA-seq samples from NCBI GEO
Measurement: gene expression by RNA-seq

tac heart overexpression control vs sham heart overexpression atf4 (RummaGEO, )

Increased expression (121):
LRRC10 CALCOCO1 CCL27 GSTT1 RHOBTB1 GRHPR GSK3A EMC2 SERINC1 GSN ATG9A BRD4 PERP UCP2 CBX7 SRP14 TCP11L2 KLHL13 YPEL3 LYSMD2 FBLN7 KCNIP2 PRRC2A KDM6B DYNLT2
CORIN INSYN2A SPINT2 RTRAF DNAJC30 UBE2A EPN3 MGAT4B TNNI1 ZNF385A SSBP1 RPS24 TRAPPC6B ZFP14 SETD1B KDELR1 ENPP2 CCNI PHLDA3 OSGEPL1 NEDD8 CRTC3 RHEBL1 MCMDC2 TOMM34
FOLR1 NR1H2 C12orf57 PIGP SYNDIG1L LRP3 WIPF2 RASSF9 MYH7B ROGDI HRK MYLK4 EEF1B2 CACNA1I NTAN1 TPRG1L SLC6A5 UBALD1 CLINT1 AKAP8L EMILIN2 DDX5 SEC14L5 SKP1 LAMC1
ZNF703 NCOR2 SLC10A4 ARHGAP36 VAMP4 PTH2 CLASRP ISYNA1 DTX3 AMTN EIF4B CLK1 ANXA11 R3HDM2 FBRS BICRA BMP6 CAMK2N1 NDNF FBLN1 P4HTM CEBPZOS NACA SF3A2 CRTC2
BLOC1S1 PNISR SLC13A5 TEF ITM2B GNG13 SUMO2 VPS25 MLF2 SDC4 MXI1 BAIAP2L2 MGMT RAB3D FUZ TNS2 RIPOR1 PTOV1 BAG6 SCAND1 SPCS1

Decreased expression (161):
AARS1, ACTR2, ADAM8, ALG3, ALPK2, AMOTL1, ANKFY1, AP1B1, AQR, ARHGAP11A, ARHGAP21, ARHGAP35, ARHGEF10L, ARHGEF7, ARL4C, ARMCX4, ASCL3, ASNS, ATF4, ATP8B2, BACE1, BAG2, C1orf21, CACUL1, CALM1,
CAPN3, CARS1, CAVIN4, CD93, CDYL2, CHD4, CLEC16A, CLIC4, CLIP4, CPOX, CYLD, DCP1A, DDX21, DEPDC1B, DESI2, DEUP1, DHX32, DHX33, DIP2A, DISP3, DMD, DOCK1, DOCK8, DSTYK, DYNC1LI1,
DYSF, EFR3B, EHBP1L1, EIF4A1, FAM111A, FOXS1, FUT2, GALNT1, GAREM1, GLG1, GLTPD2, HEATR3, HFE, HIF1AN, HSPB6, IARS1, IGF2R, INO80, INPP5A, INPP5J, INTS14, KLHDC10, KPNA4, KPNB1, LAYN,
LIN54, LIPG, LNX2, LPIN2, LPP, LRRC59, MAN2A2, MAP3K3, MEF2C, MICAL3, MLKL, MTCL2, MTHFD2, MTOR, MTUS1, MYO5B, MYOM1, NAA50, NARS1, NAT10, NUP205, OGFOD1, OSBPL9, OVOL3, PCDH12,
PDLIM1, PHAF1, PLXNA1, POFUT1, PPP1R12B, PREP, PRPF8, PTPN14, RAD54L2, RBBP8, RPS19BP1, RPS6KA2, RRP12, SCN5A, SEL1L, SF3B3, SH3RF2, SIPA1L1, SKP2, SLC11A2, SLC12A7, SLC25A23, SLC66A2, SLC6A4, SLC8A1,
SLC9A5, SPATA13, SRL, STAT3, STAU2, STK40, SVIL, SYNE3, SYPL2, TAB2, TANC1, TCERG1, TEP1, TEX53, TIPE1, TMPPE, TMTC1, TPM3, TRIB2, TRIM71, TRIM72, TRRAP, TSPAN9, TTC7B, TUBB3,
UBN1, UBR4, UBXN4, URB2, USP13, USP47, VWA5B1, WDR1, WIPI1, XPOT, YARS1

Study: GSE187005
Link: https://rummageo.com/term-search?q=GSE187005
